OE-50-VB46_0.1uM
Homo sapiens, Harmonizome dataset NIBR DRUG-seq U2OS MoA Box Gene Expression Profiles

Dose=0.1uM, 4-hydroxy7-(1-hydroxy-2-{2-[4-(4-phenyl-butoxy)-phenyl]-ethylamino}-ethyl)-3H-benzothiazol-2-one, beta2-Adrenoceptor Agonists targeting ADRB2 (Novartis, 9805095)

Link: https://pubchem.ncbi.nlm.nih.gov/compound/9805095
Set type: drug perturbation
Association: gene-drug perturbation associations by differential expression of gene following drug perturbation
Measurement: gene expression by RNA-seq

Increased expression (2):
- HLF (HLF transcription factor, PAR bZIP family member)
- FKBP1A (FKBP prolyl isomerase 1A)
